Organism: Homo sapiens
Source: Enrichr library LINCS L1000 Chem Pert
Set type: genes differentially expressed after treatment with a drug or compound
Resource: https://clue.io/

Up-regulated or higher (64):
- HESX1 (HESX homeobox 1)
- RAB3GAP2 (RAB3 GTPase activating non-catalytic protein subunit 2)
- CIB2 (calcium and integrin binding family member 2)
- CBFB (core-binding factor subunit beta)
- CEACAM3 (CEA cell adhesion molecule 3)
- CADM4 (cell adhesion molecule 4)
- LIMCH1 (LIM and calponin homology domains 1)
- BLOC1S1 (biogenesis of lysosomal organelles complex 1 subunit 1)
- CCDC144A (coiled-coil domain containing 144A)
- PTBP2 (polypyrimidine tract binding protein 2)
- NEU2 (neuraminidase 2)
- ARHGAP35 (Rho GTPase activating protein 35)
- GTF2E2 (general transcription factor IIE subunit 2)
- KLHL35 (kelch like family member 35)
- FBXO24 (F-box protein 24)
- GPER1 (G protein-coupled estrogen receptor 1)
- NR0B1 (nuclear receptor subfamily 0 group B member 1)
- BLNK (B cell linker)
- GLI2 (GLI family zinc finger 2)
- COPS7B (COP9 signalosome subunit 7B)
- TCP10L3 (t-complex 10 like 3 (pseudogene))
- VCAM1 (vascular cell adhesion molecule 1)
- EXT1 (exostosin glycosyltransferase 1)
- POU3F2 (POU class 3 homeobox 2)
- KCNQ1 (potassium voltage-gated channel subfamily Q member 1)
- RASA1 (RAS p21 protein activator 1)
- EXOC7 (exocyst complex component 7)
- NFIB (nuclear factor I B)
- MUC1 (mucin 1, cell surface associated)
- USP22 (ubiquitin specific peptidase 22)
- GRM1 (glutamate metabotropic receptor 1)
- TJP1 (tight junction protein 1)
- SLC17A7 (solute carrier family 17 member 7)
- CCNA1 (cyclin A1)
- PTPN6 (protein tyrosine phosphatase non-receptor type 6)
- ANGEL2 (angel homolog 2)
- GADD45A (growth arrest and DNA damage inducible alpha)
- MAP3K4 (mitogen-activated protein kinase kinase kinase 4)
- FERMT2 (FERM domain containing kindlin 2)
- ATF7IP (activating transcription factor 7 interacting protein)
- EMC8 (ER membrane protein complex subunit 8)
- CHRDL1 (chordin like 1)
- NPHP4 (nephrocystin 4)
- BNIP3 (BCL2 interacting protein 3)
- PATJ (PATJ crumbs cell polarity complex component)
- DCTD (dCMP deaminase)
- DNAH3 (dynein axonemal heavy chain 3)
- TCF20 (transcription factor 20)
- COCH (cochlin)
- PROS1 (protein S)
- CD74 (CD74 molecule)
- ALAS1 (5'-aminolevulinate synthase 1)
- HES1 (hes family bHLH transcription factor 1)
- PLEKHM1 (pleckstrin homology and RUN domain containing M1)
- NR0B2 (nuclear receptor subfamily 0 group B member 2)
- DR1 (down-regulator of transcription 1)
- HRH4 (histamine receptor H4)
- BBIP1 (BBSome interacting protein 1)
- ERBB3 (erb-b2 receptor tyrosine kinase 3)
- NPY4R (neuropeptide Y receptor Y4)
- PTMA (prothymosin alpha)
- COX5A (cytochrome c oxidase subunit 5A)
- PAGR1 (PAXIP1 associated glutamate rich protein 1)
- CRH (corticotropin releasing hormone)

Down-regulated or lower (110):
AARSD1, AASDHPPT, ABHD2, ADAMTS9, ADM, ADSL, AGER, AIMP2, ALMS1, AP1M2, AP2S1, APOC4, ARHGEF3, ARL4A, ASGR1, ASGR2, ATG9A, ATP2A3, ATP6V0E1, ATP6V1D, BCAT2, BLK, C1orf56, CACNG2, CADM4,
CAPG, CASP3, CCDC81, CCHCR1, CCL18, CCL5, CD28, CDC14A, CDHR1, CDHR5, CLDN7, COA1, COL8A1, CPSF7, CRTC3, CRY2, CSN1S1, DBP, DGCR6L, DHRS2, DMAC2L, DMP1, DNAH17, DNAI2, DNAJC16,
DNAJC4, DNAJC6, DOCK6, DPH5, EHMT1, EPRS1, EPS8L3, ERLIN1, FAM13A, FAM184A, FAM222B, FASTKD2, FHL1, FOXI1, FTSJ1, GNPDA1, GPR137, HEBP1, HLA-DMA, HLF, HLTF, JMJD6, KRT8P12, LINC01565, MAP4K5,
MNAT1, NAV2, NIPSNAP1, NOSIP, NPAS2, NR1H2, PCLAF, PGM5, PLA2G4A, PPP1R14B, PPP1R17, PRDX6, PSMC6, PTGDR, PUM2, PUS7L, RAB3GAP1, RAP1GAP, RBM15B, RFX5, RNMT, RUVBL1, SATB1, SGF29, SH3BP5,
SKP1, SMNDC1, STAT5B, STXBP1, SUGCT, TAF6, TCERG1, TOP2A, TRIB1, TRMT5

Gene list: CPC006 SNGM 6H-hdac6 inhibitor isox-10.0
